BRD-K39120595_-666_A375_6.0_h_10.0_um
Homo sapiens, Harmonizome dataset LINCS L1000 CMAP Signatures of Differentially Expressed Genes for Small Molecules

Set type: small molecule perturbation
Association: gene-small molecule associations by differential expression of gene following small molecule perturbation
Measurement: gene expression by L1000 assay

Increased expression (81):
1060P11.3 AARS1 ARHGEF2 ASNS ATF3 ATF4 BTG1 CBS CD55 CDKN1A CHAC1 CHIC2 CTH CXCL8 DDIT3 DDIT4 DDX10 DLK1 EPRS1 ERP29 ETS1 FHL2 GADD45A GADD45B GARS1
GCLM GDF15 GFPT1 GOT1 HBB HBEGF HERPUD1 HMOX1 HNRNPH1 HSPA6 IARS1 IFRD1 IGL KDELR3 KRT23 LAT2 LY86 LY96 MAFF MAP1LC3B MME MTHFD2 MYC NEAT1 NQO1
NTRK2 NUPR1 PCK2 PDE4C PHGDH PMAIP1 PSAT1 PYCR1 RIOK3 RND3 RPS6KA2 S100P SARS1 SAT1 SCG5 SEC22B SH3YL1 SLC19A2 SLC1A4 SLC38A1 SLC38A2 SLC7A1 SLC7A11 SNHG32 STC2
TFF1 TRIB3 VEGFA XBP1 XPOT YARS1

Decreased expression (28):
ADH1B, AKR1C2, AKR1C3, ALDH1A1, BEX1, CDC42EP4, CKB, CNN1, COL4A6, DMD, FASTKD5, FOLR1, FZD2, GNAS, LY6E, MECOM, MEIS1, PLCB3, PLEKHA5, PNMA8A, RAMP1, S100A10, SORBS1, SPON1, SRC,
TGM2, TNC, WFDC2
